Organism: Homo sapiens
Source: Enrichr library RNAseq Automatic GEO Signatures Human
Set type: genes differentially expressed between conditions of a GEO RNA-seq study

Up-regulated or higher (250):
ABCA8, AC004813.1, ACKR3, ACSM6, ADAMTS1, ADAMTS5, ADCY10P1, ADCY6, AHRR, AHSA2P, ALPK2, ALPK3, AP000925.2, AP4M1, ARHGAP32, ARHGAP6, ATP8B2, ATXN7L3B, AUTS2, AXL, BACE2, BANP, BMP2, BMP5, BMS1P17,
BNC2, C1S, CACHD1, CALHM1, CARD14, CARNS1, CATSPERB, CCDC144A, CCDC144BP, CCDC144CP, CCDC183, CCDC78, CCN1, CD101, CD55, CDKL2, CFAP276, CFAP70, CFH, CHMP1B, CIR1P2, CLIP4, CLTCL1, COL4A3, COL4A4,
COL4A6, CRB1, CREB5, CSRP1, CTAGE7P, CTC-559E9.6, CTSK, CUL4A, CUX1, DAB2, DKK1, DNMBP, DUSP1, DUSP6, DYNLT2, EDIL3, EDNRB, EEF1B2P5, ENO3, EPHA5, ERCC6, EXOSC6, F3, FAM106A, FAM13A,
FAM86B3P, FARP1, FAT4, FBXO2, FBXO32, FN1, FOLR1, FRY, FUOM, GARIN1A, GDI2P2, GJB7, GLCCI1, GOLGA8N, GPR161, GPR19, HEG1, HELQ, HERC3, IFNE, IGSF10, IL12RB2, IRGQ, ITGA1, ITGBL1,
ITPR1, JRK, KAZALD1, KCND3, KCNT2, KCTD7, KIAA0319, KLF6, KLF7, KRT17, LAMB3, LATS2, LCMT2, LDHAP7, LDHBP1, LGSN, LIMCH1, LPL, LRP1, LYPD3, MAFF, MAOB, MAP1B, MAPKBP1, MCAM,
MCTP2, MED12L, MFAP5, MKRN9P, MLANA, MMP24, MRAP, MSLN, MTUS2, MUC1, MUC13, MYH3, MYLK, MYPN, MYT1L, NALCN, NBPF4, NDRG1, NEGR1, NFATC2, NR4A3, NTN4, NUAK1, NWD1, NYAP2,
OBSCN-AS1, OVCH1, P2RY6, PAICSP2, PAICSP5, PARP16, PCARE, PCF11, PCID2, PDE2A, PDLIM5, PFKFB2, PHLDB3, PIK3CD, PIWIL2, PKDCC, PLEKHG1, POC1B-GALNT4, PON1, POTEKP, POU5F1B, PPP1R3C, PPP2R2B, PRICKLE4, PRMT7,
PTPRQ, PYGL, RAB11FIP2, RAB28P1, RAB28P4, RBMS3, RBPJP5, RGPD2, RNF113B, RNF182, RP1-152L7.5, RP11-140L24.4, RP11-15B24.5, RP11-211N8.6, RP11-219A15.1, RP11-295H24.3, RP11-415I12.2, RP11-428P16.2, RP11-47I22.4, RP11-480G7.2, RP11-632K20.7, RPL31P59, RTL10, SAT1, SCCPDH,
SDR16C5, SERPINE3, SFMBT2, SFXN2, SGMS1, SGPP2, SH3BP4, SHISAL1, SLC16A9, SLC6A4, SLC8A3, SLCO1C1, SMG1P7, SNRK, SNX31, SORBS1, SPATA24, SPATA31G1, SPATA31H1, SPDL1, STAMBPL1, STEAP4, STK36, STX16-NPEPL1, SYNE1,
SYT1, TBC1D10C, TCIM, TEAD1, TM4SF1, TMEM150C, TMEM254, TNS1, TOGARAM2, TPK1, TXK, USP32P2, USP32P3, YY2, ZFHX4, ZKSCAN2, ZNF275, ZNF350, ZNF398, ZNF543, ZNF559-ZNF177, ZNF641, ZNF736, ZXDA, ZXDB

Down-regulated or lower (250):
A2M AC012501.3 ACSF2 ACSL1 ACSL5 ACTL8 ADAM12 ADAM22 ADGRL4 AFDN AGR2 AK4 AKAP12 ALDH1A3 ALKBH8 ANP32E AOC2 AP1S3 APOBEC3B ARHGAP45 ARL6IP1 ASB13 ASS1 BBX BCRP2
BPNT2 BTBD2 BTG2 BTN3A3 C11orf42 C4BPA CASP3 CBX5 CCDC25 CCDC54 CD70 CDKN2D CEBPG CEMP1 CENPU CFAP97 CHAC1 CHRNA9 CLMN CMAHP COL15A1 COL25A1 CRABP2 CRYL1 CSKMT
CTB-50E14.5 CTD-2547E10.6 CTSB CXCL17 CYBA DCLK2 DDR2 DENND11 DHRS3 DHTKD1 DNASE2 DOCK10 DRAM2 DRC2 EDEM3 EGLN3 EIF2B5 EIF4EBP2 EIF4G2 ELOVL6 EML5 ENTPD3 EPS8 ERLEC1 FAM199X
FAM3C FAR2P2 FAT1 FMNL3 GGH GUCY1B2 H2AC6 H2AZ2 H4C11 HACD1 HGF HINT3 HLA-C HMGN3 HOXD10 HPS3 HYCC1 IDH1 IFI16 IFI44 IFIH1 IFT25 IFT27 IGIP IL11RA
IL18R1 IRF2 KCNAB1 KCNG3 KCNMB4 KDELR2 KIAA1143 KLRC2 KLRC3 KLRC4-KLRK1 KRABD2 KRAS KRCC1 KRR1 KYAT3 LAMA3 LMAN1 LPAR2 LPP LRATD2 LRBA LRP4 LRP6 LRRC8B MC1R
MCF2 MELTF MICALL2 MMD MOCOS MPC1 MTHFD2 MTPN MUC16 MXD1 MYBL1 MYO6 NBEA NCOA3 NDUFA1 NEIL3 NIBAN1 NMNAT1P5 NPR2 NR6A1 NRP2 NTS NUCKS1 NUDT17 NUDT3
NUDT5 NUP210 OLFML2A OPN3 OR2B2 OXCT1 PARP12 PARP9 PCOLCE2 PCSK1 PCYOX1L PDE4B PDK3 PDK4 PEG10 PJA1 PLEKHH1 PPFIBP2 PPP1R2 PRIMPOL PRKACB PRTFDC1 PSAT1 PSME1 PTER
PTGES PTGR3 PURA RAPGEFL1 RASSF9 RBFOX2 RBM8A RCN3 REEP3 REEP5 RFX3 RGS2 RIDA RIGI RP11-159D12.5 RP11-162A23.5 RP11-177C12.1 RP11-326A19.5 RPRM RPS2 RPS6KA3 RWDD4 SAP30L SATB2 SCARA5
SERPINI1 SH3GLB1 SHOC1 SIAE SIKE1 SLC12A3 SLC41A2 SLF2 SLFN5 SMIM13 SNX25 SP110 SPCS3 SRI ST20 ST3GAL1 ST3GAL3 ST6GAL1 STOX2 SUGT1 SVOPL TAP2 TAS2R5 TBCEL TENM3
TEX19 TEX30 TIFA TJP3 TMED10 TMEM107 TMEM123 TMEM170B TMEM260 TMOD1 TRAK2 TRAPPC11 TRIM34 TSPAN13 TSPAN7 TTC13 TTYH2 TXNIP UFSP2 UQCC2 VAV3 VIPR2 VKORC1L1 ZDHHC11 ZMAT3

Gene list: Vertebrate Pcf11 Full-Length Chromatin-Bound GSE122708 1
Study: GSE122708
